Set: CPC001 HCC515 24H-t 98475-10.0
Species: Homo sapiens
Database: Enrichr library LINCS L1000 Chem Pert
Set type: genes differentially expressed after treatment with a drug or compound
Resource: https://clue.io/

Up-regulated or higher (106):
ABI2 ABI3BP ABL1 AMZ2 ANXA2P1 ANXA2P2 APMAP AQP1 ARHGAP28 ARHGEF17 BAG3 BATF CA12 CACNA1D CACNB2 CACYBP CASQ2 CBFA2T2 CBLL1 CCKAR CCL25 CD44 CD80 CDC14B CDH3
CDK4 CEP68 CEP72 CEP76 CFAP45 CHRDL1 CLASP2 CLCN7 CLCNKB CLDN18 CLPX CLU COL1A1 CPD CR2 CRBN CRISP1 CXCL11 CYP1A2 CYP2E1 CYP2R1 DBI DDX4 DEFB1 DLGAP1
DLGAP4 DNMT1 DSG2 EDA EEF1D ELP4 ENPP1 ENSA EP400 FAM149B1 FBXO11 FBXO24 FN1 FOXM1 FRS2 FZD9 GHR GNB5 GNG5 HK2 HLA-DRA HTR5A HUS1 ICAM2 IGHM
LINC03124 LMO4 MIA2 MYO10 NABP1 NAXD NOTCH1 NR0B2 OAT PMM2 POLD4 PSMF1 PTK2B RPAIN SCCPDH SMC1A STK10 TAPBPL TAX1BP1 TBC1D1 TCP11L1 TEAD4 TRIM13 XK YME1L1
ZNF783 ZNF787 ZNF79 ZNHIT2 ZNHIT3 ZNHIT6

Down-regulated or lower (81):
FGF18, ASB1, C2CD2, CYP2D6, GPX7, ZC2HC1C, ADCY1, AMH, HROB, EGFR, ARSB, FUBP1, DEGS1, HCN2, HAMP, TIMM17B, GMIP, CLSTN1, FGFR2, CETN3, RPN1, ALOX12, SMC4, ATP5MJ, ABHD5,
PTPRC, DLEC1, ARMC8, GUCY1A2, CALM1, QTMAN, GATA3, CD47, DCAKD, CDKL5, COL5A1, ANXA3, ADAMTS7, GTF2A1, GFI1B, FRAT2, TFDP1, BTN3A1, ADAM3A, BABAM2, DUSP3, FRAT1, CALU, GUCA2B, BAD,
LSR, ARHGAP26, DBN1, FERMT2, FOLH1, GPATCH3, BCLAF1, H2AC8, OXCT1, APPBP2, APAF1, CACNA1I, ELMO1, DPP6, CLDN7, PSME2, H2BC5, CD84, CLDN9, CDH18, EED, CD86, STAT5B, NENF, GK,
ASNS, AKR1C3, NOP14-AS1, COL4A6, JMJD6, AKAP9
